Gene list: MCF7 CARMOFUR 10UM 24H
Species: Homo sapiens
Database: Enrichr library Sciplex Drug Perturbation Signatures 2025
Set type: genes differentially expressed after treatment with a drug or compound
Resource: https://jaspar.elixir.no/

Up-regulated or higher (499):
DLGAP4, ERRFI1, NIBAN2, SCAF11, PHPT1, ACTN1, ACTR2, CCAR1, SPRED2, APLP2, SLC44A2, CDC42SE1, EIF4G2, RAD51C, HYCC2, RAD21, ERBIN, ITGB4, MYL6, VPS72, IKBIP, SMIM14, SAPCD2, RPLP1, TUBB4B,
TFF1, CASK, TOM1L2, DDB2, PRNP, TNFRSF12A, SMAD5, HSP90AB1, ZKSCAN1, MLEC, RPLP0, PAFAH1B2, CDC42BPB, SARS2, CEMIP2, KDELR1, RBMS1, CDC42BPA, RPL7L1, ZNF106, SMG1, TMED10, SPINT2, CYBA, DAD1,
NAV2, YWHAB, HLA-E, UBB, RPL11, RSBN1, ADIPOR2, REST, MDM2, ARHGAP12, GDF15, KPNA4, TSC22D2, GAPDH, GPRC5A, CLASP1, AP2M1, SCAMP2, ITPRID2, GSE1, MRPS18B, D2HGDH, CLTC, XIAP, GNAS,
TMSB4X, CLDN4, NAV1, CAPNS1, ICA1, BCL2L1, KCTD20, ADGRG6, SUMO2, NOL9, SLC39A6, FOXN3, MARK2, TXNDC12, PIGT, PPFIA1, ATOSA, EXOC1, PLXND1, LPGAT1, LCOR, RC3H2, SEC31A, UBAP2L, MRTFA,
WASF2, DLG5, GTF2I, UBXN7, SOX4, NRBP1, HECTD1, ELAPOR1, ATP2A3, TGOLN2, H2AX, MAP3K20, LY6E, TPR, HRNR, DYNC1LI1, ZNF592, BUD23, RPS4X, GTF3C4, PPM1D, FXYD3, TP53INP1, MEF2A, SFTPA2,
ABCC3, PPDPF, RCOR1, GPX4, SPTSSB, BCAS1, ACTG1, PERP, TMEM150C, CCNI, LYPLA1, SIDT1, SACK1B, ORAI2, ZMYND8, DYNLL2, PSMD8, RPS5, ENSA, IGFBP5, ENO1, LYPD3, ANKRD28, NEBL, PAWR,
CMBL, BMP7, RPL14, SEC62, CD2AP, CAP1, NCOA3, TUBB, HSP90AA1, PXDN, GNAI2, IDS, RPS8, GNA14, COIL, MAVS, GSN, IER3, RPL18, TET3, HMG20B, NOTCH2, BRI3BP, HELZ2, DNMT3A,
NFAT5, KANSL1, CSNK2A2, VPS53, FAM120A, KMT5B, GRINA, BRD3, PACS1, ELF3, ERBB3, KPNB1, WSB1, RPL30, CALM1, CD59, FAM168A, UBE2H, SYCP2, PNKD, FBP1, OCIAD1, RNF216, GTF3C2, RAB31,
IQANK1, ITGA3, LRRFIP1, RPL13A, PTMA, RPS3, TPI1, MAP4, IREB2, ANK3, POM121C, DNPEP, MIA3, RPL8, PPP1CA, CABIN1, SLC35E1, IQGAP1, TIMELESS, BRD2, AMIGO2, AP4E1, SLC7A2, RBPJ, FLNA,
MYO5A, SKI, ACSL3, OAZ1, UBC, BRK1, MAP3K2, NSD1, SORT1, FAM222B, SFPQ, S100A10, SYTL2, ABL2, UQCRQ, NR3C1, SMAD3, DSCAM, ADNP, RPL23, SGCG, EEF1D, CALML5, AHNAK, CAPN8,
SULT2B1, FTH1, METTL6, PRR11, VMP1, TAC4, PIEZO1, RPS19, CERS2, ZNF791, KDM5B, HEATR6, ARFGEF3, BMERB1, DCAF5, CREBBP, NRP1, RBM6, GALNT1, PRPF38B, RPS23, LRP10, FOXJ3, CCND1, AKAP9,
ANKRD50, ATRX, ATXN3, ATP5F1E, SERPINE1, KRT8, TNFRSF10B, DCAF7, RPS20, SCCPDH, UTRN, MAPKAPK2, HIVEP1, POMT2, CLDN3, ATP6V1G1, MARCKSL1, TANC2, COBLL1, DDX6, CCDC186, ABHD12, PIP5K1A, ESYT2, PSMB5,
GRB2, XRCC5, NDUFAF6, SMARCA4, TRIP4, SAE1, BASP1, AKAP13, NUP88, MYO9B, RMND5B, PSMA7, FKBP8, PHACTR2, RPL9, BDP1, PHB1, FEZ2, N4BP3, ZBTB7A, MCC, RPL39, BACE1, INPP4B, COL4A5,
SPTBN1, TNFRSF21, PTPRE, KIDINS220, CHD4, PSMD6, CALR, TAPBP, POLR2L, CDPF1, TXNIP, SUSD6, CNNM2, SUCO, CTSD, NT5C2, XKR6, SEPTIN9, SERINC3, ERC2, DSTYK, RANBP2, AMZ1, CALM2, RNF114,
H3-3B, UBE4A, PANK3, LOC112694756, DDOST, FDXR, EPC1, PDXK, ZNF623, SEZ6L2, NOTCH3, TSLIG1, CYRIB, PSEN1, MRPL13, METAP2, TUG1, PPIB, RNPS1, AREG, LGALS3, CST3, ASCC3, UBL4A, DYNC1H1,
RPL15, PMEPA1, UBR5, TOP1, KRT80, KIAA1217, ACIN1, GOLGA4, NUDCD3, LSM14A, RAD23B, RBM39, TUBD1, AAK1, PLEC, FAM120AOS, POGZ, EEF1A2, ABCA12, DKK1, CLDN7, CLU, CREB1, SKP1, TOP2B,
CLTB, PACSIN2, FBXO42, RPS17, FBXO34, IRF2BPL, ITM2B, HDLBP, DSPP, PHLDA3, RPS21, NDUFV3, PRLR, RPL32, MPHOSPH9, SEMA3C, MAPK6, TUBA1A, RPL29, MYO9A, USP8, NELFCD, ADGRG1, IRAK1, SERF2,
XPC, PRRC2B, SRRM2, PKM, NFE2L2, SEC61A1, KRT18, CSNK1G1, CBX5, PPM1B, REXO2, COX8A, SDCCAG8, PRKCSH, OGDH, NALF1, APOD, TOP2A, BPTF, ARPC2, SYAP1, HSPA4, VHL, TUBA1B, POTEF,
TMSB10, DST, PLIN3, RPS6KB1, SERPINA3, MED13, STAU1, CFAP97D1, TMBIM6, HSPB1, CCND3, YME1L1, ETFA, DNAJC22, RPS27L, GOLGB1, ANXA2, S100A11, HERC4, RDX, HIPK2, ITGB6, DHTKD1, RBBP6, CSDE1,
RPS24, PTPRK, ZNF217, KRT81, SHC4, CHD8, AFF4, PPP1R15B, SETX, RAB22A, PSMA4, CYB561, ANAPC5, AKAP8L, EPCAM, SEL1L, PAPSS2, KPNA6, MAN1A2, DIP2B, P4HB, SET, B4GALT1, PABPC1

Down-regulated or lower (499):
ABL1, ACACA, ACBD6, ADAMTS19, ADAR, ADCY1, ADCY9, AFG2A, AGAP1, AK1, ANAPC1, ANAPC10, ANKIB1, ANKRD17, ANKRD27, ANKS1B, ANO10, APOLD1, ARFGEF1, ARFGEF2, ARHGAP21, ARHGAP24, ARHGAP32, ARID2, ARSG,
ASH1L, ATAD2, ATAD2B, ATE1, ATG13, ATG7, ATP1A4, ATP8B1, ATXN1, ATXN2, AUTS2, BAZ2B, BCAS3, BCAS4, BCL2, BCLAF1, BICD1, BIRC6, BRAF, BRIP1, BTBD2, BTBD9, BTRC, CA12, CADPS2,
CAMTA1, CBL, CCDC124, CCDC170, CD320, CD63, CDC50A, CDK14, CDK17, CDKAL1, CDYL, CELSR2, CERS6, CFAP161, CHCHD3, CHD7, CHD9, CHN1, CLIC4, CLINT1, CLOCK, CLSTN2, CMIP, CMSS1, CNKSR3,
CNOT2, COG5, COMMD10, COP1, CORO1B, CSNK1A1, CSNK1G3, CUL3, CUX1, CYP20A1, DCLK1, DCPH1, DCTN5, DDX56, DENND1A, DENND1B, DGKH, DIAPH1, DLG1, DNA2, DNAJB14, DNAJC1, DNAJC11, DNMBP, DOCK1,
DOCK9, DPP3, DSTN, ECPAS, EEF2K, EHBP1, EIF2S1, EIF4B, EIF5AL1, ELF2, ELOVL6, ELP2, EML4, EMP2, ENOSF1, ENOX2, ENPEP, EPB41L5, EPC2, EPHA6, ERBB4, ERC1, ESR1, ESYT1, EVL,
EXOC4, EXOC6B, EXT1, EZH2, FAF1, FANCC, FBXL17, FBXL18, FBXL20, FCHSD2, FHIP1A, FHIT, FMN1, FOXK1, FREM2, FRMD5, FRYL, FZR1, GATA3, GATAD2B, GDI2, GFRA1, GLI3, GLYR1, GNAQ,
GNGT1, GOLIM4, GPC1, GPC6, GPHN, GPHRA, GPR137, GREB1, GREB1L, GRID1, H1-10, H4C3, HEATR5B, HECW2, HIBADH, HIP1, HIVEP3, HLCS, HNRNPC, HNRNPD, HNRNPF, HNRNPM, HNRNPU, HOOK2, HS3ST3A1,
HUWE1, IDI1, IFI6, IGF1R, IGFBP4, IMMP2L, INSR, IP6K1, ITPKC, JAK2, JARID2, JMJD1C, JPT2, KAZN, KCNK5, KDM2B, KDM6A, KHDC4, KIAA1549, KIAA1958, KLHL13, KLHL20, KMT2C, KNTC1, KRIT1,
KSR2, LARGE1, LARP4B, LDLR, LDLRAD4, LGR4, LHPP, LMBR1, LMNB1, LNX2, LONRF2, LPP, LRBA, LRIF1, LRIG1, LRP1B, LUC7L, LYPD6, MACF1, MACROD2, MAGI3, MALRD1, MAML3, MAP3K3, MAP7,
MAPK8, MARK3, MAST2, MAST4, MB21D2, MBNL1, MBOAT7, MBTD1, MCM3AP, MCM6, MCM7, MECOM, MED12L, MED13L, METTL16, MFSD11, MIS18BP1, MLLT10, MLPH, MROH1, MSI2, MTHFD1L, MTIF2, MTIF3, MYB,
MYBL1, MYO1D, MYO6, NCAM2, NCKAP1, NCKAP5, NCOA2, NCOR1, NECAB1, NEK7, NHSL1, NLK, NOP58, NOS1AP, NPLOC4, NR2C2, NRCAM, NRF1, NRIP1, NSD2, NSMCE2, NUBPL, NUDT3, NXNL2, OIP5,
OLA1, OPA3, PARD3, PARD3B, PARD6B, PATJ, PBX1, PBX3, PCNT, PCNX1, PDE7A, PDS5A, PDS5B, PDSS1, PDSS2, PDZRN3, PGR, PHB2, PHLPP2, PI4KA, PIK3C2A, PIK3R1, PITPNC1, PKIB, PKP4,
PLCB1, PLEKHA7, PLEKHG2, PLXDC2, PMS1, POLA1, POLDIP3, PPCDC, PPIP5K2, PPM1A, PPM1L, PPP2R3C, PPP3CA, PRC1, PRIM2, PRKAR1B, PRKCE, PRKCH, PRMT7, PRR14L, PSD3, PSPC1, PTBP1, PTBP2, PTPRA,
PTPRG, PUM2, R3HDM1, RAB11FIP3, RABEP1, RABGAP1, RABGAP1L, RABIF, RAD51B, RAI1, RANBP17, RANBP9, RAP1A, RASGRP1, RBFOX2, RBL1, RBM4, RBM47, RERG, RFX3, RGS6, RHOBTB3, RIN2, RMND1, RNF111,
RNF130, RNF139, RNF38, RNGTT, RPL10A, RPL12, RPL36, RPRD2, RPS12, RPS15, RPS18, RPS28, RPS29, RPTOR, RSRC1, SAMD12, SCAI, SCD, SCYL1, SDK1, SECISBP2, SETD5, SFI1, SFXN2, SGMS1,
SH3RF1, SHANK2, SHROOM3, SHTN1, SIPA1L1, SLC20A2, SLC25A2, SLC25A25, SLC39A11, SLC44A1, SMARCC1, SMG7, SMIM44, SMYD3, SND1, SPIDR, SPIRE1, SPNS1, SRBD1, SREBF2, SRGAP1, SRGAP2, STARD13, STC2, STK24,
STK39, SULF2, SUPT3H, SVIL, SYNE2, SYNGAP1, SYNRG, SYT1, TAF15, TAMM41, TARS1, TATDN1, TBC1D15, TBC1D5, TBC1D9, TBL1X, TCERG1, TCF12, TDRD3, TEAD1, TFAP2C, THADA, THSD4, TIAM1, TJP1,
TMEM131L, TMEM164, TMEM178B, TMEM64, TMPO, TMPRSS4, TMTC2, TMTC3, TMX1, TNPO3, TNRC18, TOM1L1, TPBG, TPD52L1, TPD52L2, TPM4, TPX2, TRAPPC9, TRIM27, TRIM33, TRIM37, TRIO, TRPM7, TRPS1, TSEN2,
TTC6, TTLL10, UBAC2, UBAP2, UBE2D2, UBE3C, UBE3D, UBR2, UBR3, UGDH, UGGT2, UHRF1, ULK4, USP25, USP32, USP34, USP9X, UST, UTP20, VPS13B, VPS26C, VPS28, VTI1A, WDFY3, WDPCP,
WDR33, WWC1, WWOX, WWP1, XBP1, XPO1, XPO4, ZC3H7B, ZCCHC7, ZFHX3, ZFP64, ZMYM2, ZNF124, ZNF335, ZNF33A, ZNF407, ZNF638, ZNF766, ZNRF1, ZNRF2, ZNRF3, ZRANB3, ZSWIM5, ZSWIM6
